Organism: Homo sapiens
Source: Harmonizome dataset Carcinogenome Chemical Perturbation Carcinogenicity Signatures
Set type: small molecule perturbation
Association: gene-small molecule perturbation associations by differential expression of gene following small molecule perturbation
Measurement: gene expression by L1000 assay

Increased expression (31):
ABHD6, ABCC5, IDE, CARMIL1, PRKCQ, ZNF589, STIMATE, LCN2, RRAGA, EPHA3, GSTZ1, TXNL4B, RRS1, CGRRF1, FZD7, NMU, HSPA1A, ADGRE5, JADE2, SLC5A6, PCBD1, KLHL9, LCE2B, PLSCR3, CEP57,
GPER1, ARL4A, CITED2, SNAP29, NOL3, HOOK2

Decreased expression (35):
- GNAS (GNAS complex locus)
- CCNB2 (cyclin B2)
- LDHD (lactate dehydrogenase D)
- RPS4Y1 (ribosomal protein S4 Y-linked 1)
- CNDP2 (carnosine dipeptidase 2)
- CASP7 (caspase 7)
- CDC20 (cell division cycle 20)
- IARS2 (isoleucyl-tRNA synthetase 2, mitochondrial)
- MAP7 (microtubule associated protein 7)
- TUBB6 (tubulin beta 6 class V)
- TLCD3A (TLC domain containing 3A)
- WDR7 (WD repeat domain 7)
- MAPK13 (mitogen-activated protein kinase 13)
- PKIG (cAMP-dependent protein kinase inhibitor gamma)
- PCNA (proliferating cell nuclear antigen)
- RNF167 (ring finger protein 167)
- TBC1D31 (TBC1 domain family member 31)
- VDAC1 (voltage dependent anion channel 1)
- OXA1L (OXA1L mitochondrial inner membrane insertase)
- MAP4K4 (mitogen-activated protein kinase kinase kinase kinase 4)
- DDX3Y (DEAD-box helicase 3 Y-linked)
- TRAP1 (TNF receptor associated protein 1)
- ZNF586 (zinc finger protein 586)
- ADI1 (acireductone dioxygenase 1)
- NDRG4 (NDRG family member 4)
- PLXNB3 (plexin B3)
- SLC7A5 (solute carrier family 7 member 5)
- IGFBP7 (insulin like growth factor binding protein 7)
- EGFL6 (EGF like domain multiple 6)
- TRPV6 (transient receptor potential cation channel subfamily V member 6)
- SNX11 (sorting nexin 11)
- OXR1 (oxidation resistance 1)
- SIGLEC5 (sialic acid binding Ig like lectin 5)
- SDHA (succinate dehydrogenase complex flavoprotein subunit A)
- CX3CL1 (C-X3-C motif chemokine ligand 1)

Set: CRCGN011_HEPG2_24H:G21
quinapril 5.37 um perturbation at 24 h in HEPG2 (Carcinogenome)
